Riluzole hydrochloride_HEC-1-A
Homo sapiens, Harmonizome dataset Tahoe Therapeutics Tahoe 100M Perturbation Atlas

Riluzole hydrochloride perturbation in HEC-1-A cell line (Tahoe Therapeutics)

Set type: drug perturbation
Association: gene-drug perturbation associations by differential expression of gene following drug perturbation
Measurement: gene expression by RNA-seq

Increased expression (100):
MYH9 FLNA EEF2 DCBLD2 HNRNPA2B1 ACTG1 PLEC APP PRELID2 SMAD3 SRRM2 TMSB10 LOC112694756 RPL3 TNIP1 B2M MACROD2 MPRIP SMC1A TMSB4X ITPR3 SET HSP90B1 WWOX HNRNPA1
YBX1 EEF1G NUMA1 HSPA8 CALR ACTN4 HNRNPU ASPH MT2A HIVEP2 RPL35A SON DYNC1H1 VCL SPTAN1 ITGA3 FTH1 EIF4H BCL2L1 NONO ANXA11 BHLHE40 OSBPL10 PPP1R15A TAF15
APOL1 DIAPH1 SEPTIN2 MYL6 MACF1 RAD51B FTL PRKAR1A RPS19 BBS9 MKI67 ARID1A LDHA RPL11 HSP90AB1 MAL2 AGAP1 RPL35 FHIT APLP2 TPI1 HNRNPA3 HNRNPUL1 CNBP RPS4X
EEF1A1 TJP1 SUPT6H RPL23 RAD23B NOLC1 NFE2L1 ARGLU1 AFDN MINK1 RRM2 MYEOV OGA MED15 TPM3 HYOU1 NCEH1 DSPP HNRNPH1 EZR HLA-B CEP250 SFTPA2 HELLS EIF4G1

Decreased expression (100):
GAPDH CCND1 HMGA1 UBE2E2 ALCAM DLC1 LIMCH1 MAP4 RBMS3 SBF2 P4HA1 FBXL2 ZBTB20 MBD5 MKLN1 ANXA2 EGFR NF1 IGFBP3 CD44 CD2AP ANKRD10 CDK13 PABPC1 WASF2
JMJD1C NDRG1 ERO1A TPT1 HMGA2 ARID4B GCC2 ZFP36L1 HSPA5 ARHGAP29 FNIP1 VCAN ANKHD1 RABGEF1 N4BP2L2 SLC25A36 WSB1 MINDY2 ZNF609 BPTF GULP1 SIPA1L3 THOC2 ASH1L CLDN1
KMT2E ADAM10 RSL1D1 LITAF TCF12 ADAMTS9 RAB7A PHLDB2 RTN3 FNBP1L SCD NUFIP2 BRWD1 GNAS PLEKHA1 SLMAP PTPN12 SMURF2 TAF1D AFF1 BICD1 MCTP1 PTK2 NDUFAF2 TIMP2
TANC2 BIRC6 LMAN1 USP34 NBEAL1 GOLGA4 FLNB PARD3 ZNF292 SH3KBP1 PERP ZMYM2 KRT19 MAML2 TAS2R14 NOP58 TNIK RHEX CLIP2 KMT2A SEPTIN7 PRR11 ARL6IP1 FMNL2 GNL3
